Gene set: CRCGN014_HEPG2_24H:B03
Species: Homo sapiens
Database: Harmonizome dataset Carcinogenome Chemical Perturbation Carcinogenicity Signatures
Description: UnTrt perturbation at 24 h in HEPG2 (Carcinogenome)
Set type: small molecule perturbation
Association: gene-small molecule perturbation associations by differential expression of gene following small molecule perturbation
Measurement: gene expression by L1000 assay

Increased expression (194):
NOTCH1, PPARG, PPP1R13B, E2F2, MCOLN1, LAGE3, RPL39L, BACE2, RELB, RPP38, CXCL2, ABCC5, EGF, C2CD2, MAMLD1, CIAO3, ADGRE5, SLC27A3, MNAT1, KLHL21, HERC6, ABHD6, CCL2, PLS1, GATA3,
DCUN1D4, CGRRF1, IDE, PEX11A, KCNK1, DDX42, PFKL, MINDY1, ELL2, LYN, MTM1, TIAM1, PRKCH, DNAJB2, RXYLT1, WWP1, LACTB2, DENND4A, CHN1, SLC38A6, SPTLC2, EVL, KDM5A, WRAP73, PPCDC,
RAB21, STK25, GSTZ1, GK, GRB10, FCGRT, SELENBP1, CCL1, RXRA, BHLHE41, NR1H2, MCTP1, UEVLD, ZBTB43, HABP4, ADGRE2, BBS7, MANEA, CCDC88C, SDC4, CEP85, BLTP3B, PINK1, PWP2, GLTP,
KLF3, CHAF1B, TIPRL, ACOT2, SLC36A1, SLC2A8, ACOX1, MERTK, TTPA, OBI1, DNAJB14, YEATS4, LILRB2, ODF2, CRADD, NUDT9, MAP3K8, SCARF1, ADGRE1, SOD1, MARK3, IKBKE, CD5L, MANSC1, JADE2,
RAP1B, MAP7, HSD17B2, IL3RA, MEOX1, CRIM1, TBC1D31, WWC2, CLMN, SLC16A7, WASF2, MMP1, SETD1B, TNFRSF8, TUT7, APOBEC3F, OGFRL1, PALS1, SLC25A14, HECTD4, TBCCD1, AGA, TIMM44, WBP4, GSDMD,
CEP104, KIF15, HNF4G, TRAF3, SMIM5, ANGPTL4, GPER1, VSIG2, MRTFB, LPIN2, PIWIL2, OPA3, SEC14L1, ETFDH, RIC8B, DRC9, RCOR1, ICAM2, CPQ, SIPA1L1, IKBKG, ETNPPL, TRMO, PPP2R5E, STRN3,
OSGEP, PRRG1, TAF9B, QSER1, MTHFSD, TMBIM1, FAM131A, SLC12A7, ACKR3, LOC124900275, TCERG1, KLHL2, BCAS1, CHD1, UGT2B15, NCOA1, UIMC1, NUDT19, SAXO6, CUL4A, GOLGA1, FGFR3, IFT74, MAP2K3, AFF4,
IKZF1, GIMAP5, FEM1C, SLC31A2, YAF2, HTN3, RSF1, RFX2, ETNK1, RECQL, CASP6, PSME2, REXO4, IL17RB, PRR5, GSTM3, CTC1, RMDN1, TPK1

Decreased expression (127):
HSD17B11, ZDHHC6, TARBP1, CCNB1, PCNA, FBXL12, HMGCS1, NGRN, STUB1, HMG20B, SLC35F2, FAIM, DNM1L, POLR2I, CDC20, KDM3A, DSG2, VAT1, LDHD, CCDC86, GADD45A, COG2, DUSP11, CNDP2, PLK1,
DNAJA3, TNFRSF21, MRPS2, IDH1, SUPV3L1, SLC7A5, TRIB3, TIMM9, TM9SF3, YME1L1, ITFG1, TMEM109, IARS2, PKIG, CHMP4B, TBCB, GNAS, ZNF146, PCGF1, MAIP1, CUTA, H1-4, PTPRK, SLC6A15, VAC14,
CCNG1, CPEB1, RTCA, RPS5, NECAB3, MMADHC, BUB3, ZNF692, RNF167, EIF2B1, GALNT14, WDR37, RBM42, WDR12, OLA1, CCNC, UBE2S, ATP5F1C, PSMG2, NDUFB4, SSR1, ICE1, TMEM147, CAPZA1, ISCU,
LAMTOR5, UCK2, CHGB, COX6B1, HSPE1, IMP4, ADI1, FXYD5, NDUFA10, LYRM4, IER5, UQCR10, MSMO1, SPCS1, KIF1A, CAPN15, PITPNB, TEAD3, MZT2A, BICD1, SNRPA, APMAP, TP53RK, LOC124907782, CAPNS1,
RPF1, SNRPC, LRRC40, IKZF5, OXA1L, INSM1, STX1A, SF3B2, BCS1L, DNAJC13, MLPH, COX7A2L, PGLS, MCFD2, EHMT2, MOSPD3, FCMR, PHB2, TRAPPC6A, GTF3C3, CSNK2B, MCM6, EMC7, POMP, AUP1,
RPL23A, YARS2
